Organism: Homo sapiens
Source: Enrichr library RNAseq Automatic GEO Signatures Human
Set type: genes differentially expressed between conditions of a GEO RNA-seq study

Up-regulated or higher (250):
KDELR2, AQP3, COX8A, H3-3B, GUK1, HLA-B, GSN, RPL30, CCNA2, RPL31, NRAS, YWHAH, PRDX2, COXFA4, SPINK6, ATP6V1E1, CDKN2A, MCAM, ATP5PD, PGRMC1, LGALS1, ATP5MC2, RPS12, SUMO1, RPS29,
CDKN1A, SLC39A1, SF3B1, M6PR, TXN, TMSB10, EEF1G, CTNNB1, RPL35, CALM2, RPL19, NDUFB1, H2AZ1, RPS6, MTPN, SRP14, NME2, UBA52, LAMP1, BSG, PRDX1, CLIC1, H3C2, PSMB3, PSMA6,
RPL8, STMN1, HLA-C, RPS4X, RPL6, B2M, RIMBP3C, H2BC11, TSPO, RPS5, H4C11, RPL26, SERF2, PAIP1, SUB1, UQCRQ, RPL24, PPIA, STOM, PRDX3, MORF4L2, PEBP1, TMA7, TMBIM6, RPL41P2,
BZW1, NDUFA6, NDUFA1, ANXA1, TMSB4X, H3-3A, IL6ST, ARF1, RHOA, RPS7, RPS10, SLC25A5, ANXA5, ATP5PB, ARF4, RPL37, ENO1, MYL6, ST13, RPL7, LRRC58, GPX1, ARPP19, RPL29, PSAP,
RPL36AL, PSMB6, EEF1A1, RPLP0, COX7A2, RPS24, CHCHD2, RPL36A, RPL27, TM9SF2, HINT1, DYNLT3, UQCRH, CDC42, COX6B1, ATP5PO, RPS3, SNU13, H3C13, CLTA, RPL39, GOLPH3, GLUL, RPL36, GAPDH,
PLLP, HEXB, ARPC4, TPI1, PCNA, TCP1, YBX1, BEX3, NACA, H2BC17, BTBD3, ARL6IP1, GLO1, RPL9P8, NONO, RAB5IF, IDI1, FSTL1, CCNG1, OAZ1, CYC1, MIF, RPL34, MRPL51, ATP5MG,
FTL, FEN1, ARPC3, CMPK1, ITGB1, RPL18, NCOA4, LSM4, PGAM1, COL3A1, NDUFB6, BRK1, EID1, DNAJA1, H3C7, EIF3I, UQCRB, MMADHC, LDHB, PSMC2, TPM3, P4HB, ATP5F1E, PRDX5, PSMB4,
RPS27, LTAP1, POMP, RPS14, S100A4, NDUFA13, CD59, TRMT112, STOML2, FAU, CD63, MYL12B, H4C3, RPS26, FOLR1, GDI2, ATP5MF, TAF9, RPS17, PLP2, RPS25, UQCRC1, RPS15, RPL15, RARS1,
PPIB, COX5B, RPL11, VIM, ELOB, BTF3, BASP1, RPS23, UBB, TOMM5, TUBB, RPS15A, HMGB1, SLIRP, SUMO2, PRKAR1A, TUBA1B, CSDE1, PTTG1, RPS9, SEC61G, RPL35A, SRP9, CKS2, RPS27L,
PTMA, PSMA7, SNRPE, GSTP1, S100A6, H1-5, CCT5, ROMO1, NPC2, UBC, RPL37A, SNRPD2, PRSS23, PHB1, RPS19, RPS27A, CYCS, RPS21, SLC25A3, CFL1, COX6A1, GHITM, EIF4H, CAPZA1, NDUFS5

Down-regulated or lower (250):
ABCC2, AC006509.7, AC010970.2, ACACA, ACAP1, ACTL10, ACVR2B, ADAMTS1, ADARB1, ADGRE2, AFG3L1P, AKAP13, ANGEL1, ANKRD36, ARID1B, ARRDC1, ARSD, ATXN2, ATXN3, B3GNT7, BEST1, BRD4, C19orf48P, C4orf36, CACNA1A,
CARD9, CBFA2T2, CBS, CCDC169, CCNL1, CDC5L, CELSR2, CFAP54, CHD7, CHERP, CLK3, COX7C, CSAD, CSKMT, CTC1, CTPS1, CUL9, CYSLTR1, DBP, DDX39B, DGCR8, DKC1, DNAJB12, DNASE1, DOCK5,
DRC9, EIF1AXP1, EIF4A1, EIF4A2, EML2, EP400, FAM120C, FANCA, FASTKD4, FBXL22, FOXL2NB, FSD2, FUS, GAREM2, GNL3, GRAMD4P3, GUCY2EP, HECTD4, HERC2P3, HINT3, HNRNPH3, HSPA8, HUWE1, INO80, JAM3,
KCNAB2, KDM2B, KDM6A, KMT2D, LENG8, LMTK1, LOC102724594, LPP, LRP5, LRRC37A, LRRC37A4P, LRRK1, MCMDC2, MDN1, MIDN, MIPOL1, MST1, MST1R, MT-ATP6, MT-CO2, MT-CYB, MT-ND1, MT-ND2, MT-ND3, MT-ND4,
MT-ND4L, MT-ND5, MT-ND6, MTA1, MTATP6P1, MTND1P23, MTND2P28, MTND4P12, MZF1, NAV3, NBPF10, NBPF19, NBPF20, NBPF9, NCALD, NFAT5, NOP53, NOP56, NPC1, NPIPB3, NPIPB4, NR2F2, NSRP1, NUTM2HP, PCCA,
PCNT, PCNX3, PCSK6, PDCD11, PEAK1, PFAS, PHB2, PHLPP2, POLR2J3, POM121, POM121C, PPARGC1B, PPM1N, PPRC1, PRDM15, PRRG3, PRSS12, PRTG, PTCH2, RABGGTB, RACK1, RANBP1, RBMX, RGS16, RIMKLB,
RP1-76C18.1, RP11-10O17.1, RP11-488L18.4, RPL10, RPL12P16, RPL13, RPL13A, RPL17, RPL18A, RPL21, RPL22L1, RPL23, RPL23A, RPL27A, RPL3, RPL32, RPL4, RPL5, RPL7A, RPS11, RPS13, RPS2, RPS20, RPS3A, RPS8,
RPSA, SACK1A, SARM1, SCAF4, SCUBE3, SCYL3, SDHAP1, SEMA4D, SETD1A, SETD1B, SH3PXD2A, SHF, SHISA9, SIAE, SIK1, SLC12A3, SLC27A1, SLC29A2, SLC6A9, SMG1P1, SMG1P2, SMG1P4, SNHG32, SNHG33, SPATA17,
SPPL2B, SRCAP, SRGAP1, SRRM2, SRSF5, SSBP2, STAG3L2, SULT1B1, SUZ12P1, TACC2, TAF1D, TAS1R3, TBL1X, TBX3, TEKTIP1, TENT4A, TFAP2A, TICRR, TMC5, TMEM107, TMEM214, TNPO2, TPCN1, TPT1, TRMT5,
TRRAP, TSPAN14, TSPAN7, TTI2, USP4, USP49, USP8, VAV2, VPS13B, VPS13D, WDPCP, WDR74, WFIKKN1, ZBTB25, ZFC3H1, ZFP36L2, ZIC5, ZNF276, ZNF333, ZNF347, ZNF354B, ZNF397, ZNF432, ZNF638, ZNF75A

Gene list: Screen Isoginkgetin Blocks Elongation GSE86857 19
Study: GSE86857
